CPC006 SW948 6H-nsc 95397-10.0
Homo sapiens, Enrichr library LINCS L1000 Chem Pert

Set type: genes differentially expressed after treatment with a drug or compound
Resource: https://clue.io/

Up-regulated or higher (35):
ARIH2, CDH6, CDHR1, NPRL3, NR4A3, TNFAIP8, CALU, PTK2B, CD40, PMP22, EPS8, NUP93, CCDC25, REX1BD, ERLIN1, ISG20, NPBWR2, TBL1Y, AHCYL2, CRBN, CD81, SYNGR3, TSPAN3, PLPBP, OLFML2B,
ATXN2, OGT, ERG, DAP, ASAH1, BABAM2, ZBTB3, TMEM267, B3GALT1, TFAP2A

Down-regulated or lower (33):
VGLL4, SPAG7, AKR1C1, ALG12, CLDN18, MYCBP, ATP2A3, RC3H2, ATP6V0A2, ZSCAN2, NCR3, CDK10, ECEL1, CA4, EPAS1, MAP2K2, EFCAB11, GDPD5, ACTL7A, ABCF3, ZNF83, ARPP19, ANGPT2, YRDC, DNPH1,
PTPRF, ATP2B1, MTMR7, CEP57, HDAC6, FTSJ1, KNOP1, DPY19L2P2
